DHX35
Homo sapiens, CM4AI KOLF21J CRISPRi Gene Perturbation Atlas, Harmonizome

Up-regulated genes (273):
ABCD2, ACKR5, ACSM1, ACTR8, ADAM20, ADAMTSL2, APH1A, APTX, ARHGAP22, ARHGEF38, ARSH, ASB10, ASGR2, ASPA, AURKA, AVPR1B, AZIN1, B4GALNT2, BCL2L2, BIRC3, BTBD16, BTN2A1, BTNL2, C2orf78, CBLN2,
CCDC154, CCL19, CD68, CD83, CDC20B, CDC42EP1, CDH11, CELA2A, CELA3B, CEP95, CES1, CFAP52, CFI, CHRNB2, CIB3, CLEC5A, COL11A2, COX7A1, CPLX4, CRB1, CREB3L3, CRIP2, CRNKL1, CRYGA, CRYGB,
CSMD3, CSNK2A2IP, CTAG2, DARS1, DDX43, DEFB135, DLK1, DMRTC1, DOK1, DPH2, EBF4, EIF4G1, ELK1, EMP1, EPHA1, EPHB3, ERFL, EXOC3L4, FAM114A2, FAM171B, FAM199X, FAM237B, FBXL8, FER1L6, FGD2,
FMOD, FRMPD2, GABRA2, GABRR2, GCM1, GDF9, GJB1, GJC2, GNA15, GPR162, GPR26, GPR75, GSTT4, GTSF1, HES2, HES4, HLA-DMB, HLA-DRB5, HSF4, IDI2, IFNE, IKZF3, IL16, IL19, IL31RA,
IL33, IL5RA, ILF3, INCA1, IRF4, KCNE2, KCNJ8, KCNK6, KIRREL1, KLF5, KLHL31, KLHL33, KLHL35, KNG1, KXD1, LHCGR, LIPK, LOC124900192, LOC124903372, LOX, LRP8, LRRC55, LSM14A, LVRN, LY6H,
LYSMD3, MACROD2, MAGEA2B, MAPRE3, MC5R, MEIKIN, MEIOSIN, MEIS1, MPL, MR1, MRM1, MROH2B, MS4A13, MSX1, MYADML2, N4BP1, NHERF4, NLRC3, NLRP3, NMUR1, NOTUM, NPC1L1, NPSR1, NR1H4, NRAS,
NRGN, NUGGC, NUP133, NUTM2F, NXPH4, OR14A16, OR14A2, OR14J1, OR2A42, OR2A5, OR51B5, OR52N1, OR5P3, OR9Q1, OTOP2, PADI3, PAN3, PARD3B, PARP9, PARPBP, PAX2, PCDHA7, PCDHB2, PDE6A, PDF,
PEDS1, PFAS, PFN4, PI15, PIRT, PLA2G5, PLGLB1, PLIN1, PLPP4, PMP2, PNCK, POPDC2, PPP1R14D, PPP1R27, PPP2R5A, PPP6R3, PRAP1, PRL, PTGDR, PTPRF, PTPRQ, PUM3, RAB12, RAB36, RAB44,
RFTN1, RIPPLY2, RNF11, RNF222, RREB1, S100B, SCRG1, SEC23B, SIK1, SLC10A6, SLC22A5, SLC39A5, SLC44A5, SLC46A3, SMG1, SMIM41, SMIM5, SMYD1, SOX18, SOX8, SPATA31H1, SPEM1, SPINK6, SPSB1, SPTBN2,
STAG1, STKLD1, STMN4, STUM, SYCE3, SYNGR4, TAF7L, TAS1R1, TAS2R10, TAS2R13, TBC1D22B, TEX29, TF, TGM5, TM4SF5, TMCO1, TMEM150B, TMEM203, TMEM89, TMOD4, TNFRSF21, TOPBP1, TPPP, TRIML1, TRPC5OS,
TTC36, TUBA3D, UBA5, UBTF, UMOD, VAX1, VNN1, WAC, WDR33, WDR87, WTIP, XKRX, YWHAZ, ZBED6, ZC2HC1B, ZDHHC2, ZFAT, ZNF257, ZNF292, ZNF396, ZNF598, ZNF660-ZNF197, ZNF804B
